LJP006 BT20 24H-gefitinib-0.37
Homo sapiens, Enrichr library LINCS L1000 Chem Pert

Set type: genes differentially expressed after treatment with a drug or compound
Resource: https://clue.io/

Up-regulated or higher (51):
- ABHD4 (abhydrolase domain containing 4, N-acyl phospholipase B)
- ACKR3 (atypical chemokine receptor 3)
- APPBP2 (amyloid beta precursor protein binding protein 2)
- ATP2A3 (ATPase sarcoplasmic/endoplasmic reticulum Ca2+ transporting 3)
- BCAS3 (BCAS3 microtubule associated cell migration factor)
- BST2 (bone marrow stromal cell antigen 2)
- C1QA (complement C1q A chain)
- CCNG2 (cyclin G2)
- CD163 (CD163 molecule)
- CEACAM6 (CEA cell adhesion molecule 6)
- CFB (complement factor B)
- CLU (clusterin)
- CP (ceruloplasmin)
- CYP4B1 (cytochrome P450 family 4 subfamily B member 1)
- DNAJC12 (DnaJ heat shock protein family (Hsp40) member C12)
- ELF3 (E74 like ETS transcription factor 3)
- EPHX1 (epoxide hydrolase 1)
- FXYD3 (FXYD domain containing ion transport regulator 3)
- GLUL (glutamate-ammonia ligase)
- H2AC6 (H2A clustered histone 6)
- H2BC5 (H2B clustered histone 5)
- HMOX1 (heme oxygenase 1)
- LGALS3BP (galectin 3 binding protein)
- MAFB (MAF bZIP transcription factor B)
- MARCKS (myristoylated alanine rich protein kinase C substrate)
- MCOLN1 (mucolipin TRP cation channel 1)
- MSLN (mesothelin)
- MVP (major vault protein)
- NAT1 (N-acetyltransferase 1)
- NCF4 (neutrophil cytosolic factor 4)
- NEDD9 (neural precursor cell expressed, developmentally down-regulated 9)
- PDCD4 (programmed cell death 4)
- PIR (pirin)
- PLTP (phospholipid transfer protein)
- PSD3 (pleckstrin and Sec7 domain containing 3)
- RARRES1 (retinoic acid receptor responder 1)
- SELENBP1 (selenium binding protein 1)
- SELENOP (selenoprotein P)
- SERINC3 (serine incorporator 3)
- SH3YL1 (SH3 and SYLF domain containing 1)
- SLPI (secretory leukocyte peptidase inhibitor)
- SPTSSA (serine palmitoyltransferase small subunit A)
- SYBU (syntabulin)
- TMT1A (thiol methyltransferase 1A)
- TNFSF10 (TNF superfamily member 10)
- TNFSF13 (TNF superfamily member 13)
- TOB1 (transducer of ERBB2, 1)
- TSC22D3 (TSC22 domain family member 3)
- VTCN1 (V-set domain containing T cell activation inhibitor 1)
- WIPI1 (WD repeat domain, phosphoinositide interacting 1)
- YPEL5 (yippee like 5)

Down-regulated or lower (49):
ADAM28, AREG, AXL, AZGP1, CA2, CAVIN1, CCND1, CD44, CHGB, DKK1, DLC1, DUSP4, ELOVL1, EREG, FHL1, FOSL1, GEM, H1-0, IER3, IGFBP6, ITGB5, KRT18, KRT6B, KRT81, LGALS1,
LMNB1, MCM2, MYBL1, NETO2, NT5E, PCLAF, PEA15, PFKP, PHLDA2, PKM, RAP1GAP2, S100A1, S100A2, SFRP1, SLC20A1, SLC38A1, SLC43A3, SPRED2, SPRY2, STC1, TIMP1, TSPAN4, TYMS, ZEB1
